GSE130246 1 V 3 ENZALUTAMIDE HUMAN
Homo sapiens, Enrichr library RummaGEO DrugPerturbations 2025

Study: GSE130246
Set type: genes differentially expressed after treatment with a drug or compound
Resource: https://rummageo.com/

Up-regulated or higher (1378):
AADAT, AARS1, ABCA1, ABCB11, ABCC4, ABCD3, ABCG1, ABHD10, ABHD12, ABHD2, ACAA2, ACADSB, ACKR3, ACLY, ACO2, ACSL1, ACSL3, ACSL4, ACTL6A, ACTMAP, ACVR2B, ADAM23, ADAM7, ADAMTSL3, ADAT2,
ADCY9, ADD3, ADGRA3, ADGRG3, ADGRL2, ADM2, ADNP, ADSS2, AFAP1, AFF3, AFG2A, AGPAT5, AGPS, AGXT, AHCYL1, AHNAK, AHR, AJUBA, AK4, AKAP1, AKAP12, AKAP13, AKAP7, AKNA, ALDH18A1,
ALDH1A1, ALDH1B1, ALDH3A2, ALDH3B2, ALG10B, ALKBH2, ALPK1, AMER1, AMOT, ANAPC1, ANGEL1, ANGEL2, ANKRD11, ANKRD16, ANKRD17, ANKRD36, ANKRD44, ANO6, ANP32B, ANP32E, ANTXR1, ANTXRL, AOC2, AP1S1, APLN,
APP, ARG2, ARHGAP19, ARHGAP21, ARHGAP22, ARHGAP26, ARHGAP44, ARHGEF2, ARK2C, ARL2, ARL6IP6, ARRDC3, ASB13, ASCL1, ASIC1, ASMTL, ASNS, ASPH, ASPM, ASRGL1, ASS1, ATF3, ATF4, ATG9A, ATP11A,
ATP1B1, ATP2C2, ATP5PO, ATP6V1E2, ATP8A1, ATP8B1, ATRNL1, ATXN1, ATXN7, ATXN7L3B, AUTS2, B3GALNT2, B4GALT1, B4GALT4, BAMBI, BARX1, BCHE, BCL11B, BCL2L11, BCL6, BCL7A, BDH2, BEND3, BEND4, BEND7,
BEST1, BHLHA15, BHLHE41, BID, BLTP3A, BMAL1, BMP3, BMP5, BMP7, BNIP2, BOD1L1, BRAF, BRCA2, BRD1, BRIP1, BTAF1, BTBD3, BTG3, BTN3A2, BTN3A3, BUB1, BUB1B, BZW2, C17orf58, C1QBP,
C1QL4, C3orf80, C4orf46, C5, C6orf120, C9orf72, CA12, CA8, CABIN1, CACHD1, CACNA2D3, CACNG4, CADM1, CADPS2, CALU, CAMK1D, CAMKK2, CAPN5, CARS1, CASK, CBLN2, CBX6, CBY1, CCDC169-SOHLH2, CCDC25,
CCDC59, CCDC82, CCNB1IP1, CCNB2, CCNG2, CCNI, CD177, CD24, CD55, CDC14A, CDC45, CDCA7L, CDH19, CDH26, CDH6, CDK1, CDK18, CDK5R1, CDK5RAP2, CDON, CDV3, CDYL, CEBPB, CEBPG, CEBPZOS,
CEMIP2, CENPE, CENPF, CENPH, CENPK, CEP170, CEP290, CEP41, CEP78, CERK, CFAP298-TCP10L, CFAP73, CFH, CGREF1, CHAC1, CHCHD10, CHD7, CHEK1, CHEK2, CHML, CHMP4C, CHORDC1, CHPT1, CHRM3, CHST15,
CHST2, CHURC1-FNTB, CILK1, CKAP5, CKS1B, CLCA2, CLCN5, CLIC4, CLMB, CLPX, CLYBL, CMTM8, CNKSR2, CNKSR3, CNOT6, CNTNAP2, CNTRL, COASY, COBL, COL16A1, COLGALT1, COMMD3-BMI1, COQ8A, COQ9, CORO2A,
COX7B, CPNE2, CRACD, CREB3L2, CRIM1, CRISP3, CRKL, CRTAP, CRYBG1, CSNK1E, CSNK1G1, CTBS, CTDNEP1, CTNNBL1, CTSC, CWF19L2, CXADR, CXXC4, CYRIA, CYSLTR1, CYTH3, DAPK1, DBF4, DCBLD1, DCK,
DCUN1D5, DDAH1, DDHD2, DDIT4, DDX1, DDX3Y, DDX56, DENND5A, DEPDC1, DEPDC5, DESI2, DGKH, DHDDS, DHRS3, DHX36, DIAPH2, DIAPH3, DIPK2A, DISC1, DIXDC1, DLGAP3, DMRTA1, DNAJC1, DNAJC10, DNAL4,
DOCK1, DOCK10, DOCK11, DOCK5, DOK6, DPH5, DPH6, DPY19L1, DPY19L2, DPYD, DPYSL3, DRAM1, DRAM2, DUS2, DUSP19, DUSP4, DUSP5, DYM, DYNC2H1, DYRK2, ECE1, ECT2, EDA, EDEM1, EEF1B2,
EEIG2, EFNA2, EGF, EGFR, EHF, EIF2A, EIF2AK1, EIF2S2, EIF2S3, EIF3D, EIF3E, EIF3L, EIF3M, EIF4B, EIF4EBP1, ELK4, ELL2, ELMOD1, ELOVL4, EMC1, EME1, ENPP1, ENPP3, ENTPD5, ENTREP3,
EPAS1, EPB41L2, EPB41L4A, EPHA6, EPHA7, ERBB3, ERC2, ERGIC1, ERMP1, ERN1, ERO1A, ESRP1, ETS1, ETV1, EXOC4, EXT1, EYA2, F2R, FAAH2, FAHD2B, FAM107B, FAM110C, FAM135B, FAM13A, FAM13C,
FAM167A, FAM171A1, FAM174A, FAM216A, FAM217B, FAM234B, FAM241A, FASTKD4, FBF1, FBL, FBXL20, FCHSD2, FCRL6, FERMT2, FGF13, FGF9, FGFR2, FIP1L1, FKBP1A, FLRT2, FMNL2, FN1, FNDC3B, FNIP2, FOXK1,
FOXL2NB, FOXN3, FOXN4, FOXO1, FOXO4, FOXP1, FOXQ1, FRY, FSBP, FUBP1, FURIN, FXR1, FYCO1, FYN, FZD4, FZD5, FZD6, G2E3, GABPA, GADD45A, GAGE1, GALNT15, GALNTL6, GALP, GAPVD1,
GAREM1, GARS1, GART, GAS2L3, GASK1B, GBE1, GC, GCNT1, GDF15, GDF7, GFM1, GFRA1, GFRA2, GGH, GHITM, GK5, GLCE, GLI2, GLI3, GLIPR2, GLRX, GLUL, GLYATL1, GLYATL2, GNAI1,
GNAL, GNAQ, GNG4, GNG5, GNL3, GNPNAT1, GNPTAB, GOLM1, GOLT1A, GPAM, GPBP1L1, GPC4, GPD1L, GPSM2, GPT2, GPX8, GRAMD1A, GRB10, GRB14, GRHL1, GRIK5, GSTA1, GTF2E2, GTF3C3, GTSE1,
GUCY1A2, GUCY1B1, GXYLT2, H1-10, H6PD, HABP4, HAX1, HCN1, HDAC2, HDGF, HDGFL3, HDHD5, HEG1, HEMK2, HEPACAM2, HERC5, HERPUD2, HES6, HEY2, HIRA, HJURP, HLF, HLTF, HMGA1, HMGB1,
HMGB2, HMGB3, HMGN4, HMGXB4, HNF4G, HNRNPA3, HNRNPC, HNRNPUL1, HOOK2, HP1BP3, HPS4, HPSE, HS6ST3, HSD17B11, HSPA13, HSPA4L, HSPA9, HSPE1, HSPG2, HTATSF1, IARS1, IARS2, IDH1, IFRD1, IGF1R,
IGFBP2, IGFBP5, IGSF3, IL12A, ILF2, IMMT, IMPACT, INCENP, INSIG1, IQGAP2, IQSEC3, IRF2BP2, IRF6, ITGA2, ITGA5, ITGA6, ITGAV, ITGB1, ITPR2, IVNS1ABP, JADE1, JPH1, KANK1, KAT6B, KCND2,
KCNJ12, KCNJ3, KCNK1, KCNMA1, KCNN2, KCNQ5, KCTD12, KCTD9, KDM1A, KIAA1549, KIAA1958, KIF14, KIF15, KIF18A, KIF20A, KIF20B, KIF23, KIF2C, KIF5C, KIRREL1, KITLG, KLF13, KLF3, KLHL29, KLK14,
KNTC1, KREMEN1, L3HYPDH, L3MBTL3, LAD1, LAMA4, LARGE1, LARP1, LARS1, LASP1, LBR, LCORL, LDHB, LDLRAD3, LEF1, LEO1, LFNG, LGI2, LGMN, LGR4, LHX9, LIFR, LIMK1, LIPG, LMNB1,
LMO4, LNX1, LOC102724428, LONP1, LONRF1, LONRF3, LOX, LPAR3, LPCAT4, LPL, LRATD1, LRATD2, LRCH1, LRIG1, LRIG3, LRP12, LRP6, LRP8, LRPPRC, LRRC31, LRRC8D, LRRCC1, LSM11, LSM4, LTBP1,
LUC7L3, LURAP1L, LY6E, LYPLA1, MAB21L4, MACROD1, MAGED1, MAMLD1, MAN1A1, MANBA, MAP2K6, MAP3K21, MAP3K4, MAP3K5, MAP4, MAP4K5, MAP7D2, MAPK4, MAPK6, MAPK8, MARCKS, MARK1, MARS1, MBD4, MBNL1,
MBNL2, MBTD1, MCTP1, MDC1, MDH2, MED12, MED12L, MED13L, MED14, MERTK, MESP2, MEX3A, MEX3C, MIPEP, MIS18BP1, MITF, MLF1, MLH3, MLLT3, MLLT6, MMAB, MMD, MMP1, MMP10, MMP16,
MMUT, MND1, MNX1, MOB3B, MORC2, MORN4, MOV10L1, MRPL11, MRPL18, MRPL24, MRPL3, MRPL42, MRPL58, MRPS24, MRPS27, MRPS31, MSI2, MSN, MTHFD1L, MTHFD2, MTR, MXI1, MYADM, MYC, MYCBP2,
MYCL, MYO10, MYO1B, MYO6, N4BP2L2, NAA20, NAALAD2, NABP1, NADK2, NAF1, NAGA, NALF2, NAP1L1, NARS2, NASP, NATD1, NAV1, NAV2, NBAS, NBEAL1, NCAPD2, NCAPD3, NCK2, NCOA6, NCS1,
NDUFS1, NDUFS4, NDUFS5, NEBL, NECTIN3, NEDD1, NEK2, NEMP1, NEURL1B, NFE2L1, NFE2L3, NFIA, NFIB, NFKB1, NHP2, NHS, NIBAN1, NIF3L1, NIN, NIPSNAP1, NIPSNAP3A, NKD1, NMD3, NME2, NMNAT3,
NOA1, NOB1, NOD1, NOP53, NOVA1, NPIPA2, NPM1, NPRL3, NR1D1, NR1D2, NR2F1, NR3C1, NRXN1, NRXN3, NSD2, NT5C2, NT5DC2, NT5DC3, NT5M, NUAK1, NUDT11, NUDT4, NUDT9, NUF2, NUP210,
NUP50, OAF, OARD1, OAT, OGFRL1, OLIG2, ONECUT2, OPN3, OR51E1, OSBPL10, OSBPL1A, OSBPL8, OSR2, OTUD4, OTULINL, OXCT1, OXR1, P2RY1, PA2G4, PAG1, PAGE1, PAICS, PAIP1, PALM2AKAP2, PAPPA2,
PAPSS1, PAQR3, PAQR5, PARG, PARP8, PATZ1, PBX1, PCDH20, PCDH7, PCDHB16, PCK2, PCLO, PCSK6, PDAP1, PDE3B, PDE4B, PDE4D, PDE7A, PDE9A, PDGFD, PDHA1, PDIA4, PDIA5, PDPK1, PDZRN3,
PDZRN4, PEG10, PER3, PES1, PEX26, PFKM, PFKP, PGM5, PHB2, PHF14, PHLPP1, PI4KA, PIGT, PIP5K1B, PKIA, PKN1, PKNOX2, PKP2, PKP4, PLA2G4A, PLA2G4D, PLCB1, PLEKHA5, PLEKHA6, PLEKHA8,
PLEKHH1, PLEKHM3, PLPP2, PLPP3, PLPPR1, PLXNA2, PLXNB2, PM20D1, PMAIP1, PMEL, PNMA1, PNRC2, PODXL, PODXL2, POGLUT2, POLD2, POLR2B, POLR2M, POLR3E, POLR3G, POM121L2, POTEF, POU2AF3, PPARGC1A, PPARGC1B,
PPFIA2, PPIH, PPIL6, PPM1A, PPM1H, PPM1K, PPM1L, PPM1M, PPP1R14B, PPP1R26, PPP1R3D, PRAME, PRDM2, PRELID3B, PREX1, PRG2, PRIM1, PRKAA1, PRKAA2, PRKAR2B, PRKCA, PRKCD, PRKCH, PRKCSH, PRKD1,
PRKD3, PRKG2, PRKX, PRLR, PROSER1, PRR11, PRR14L, PRRC2B, PRRC2C, PRSS58, PRUNE2, PSAT1, PSD3, PSIP1, PTCD2, PTCD3, PTDSS1, PTGFR, PTGFRN, PTGR3, PTMA, PTMS, PTPN11, PTPN12, PTPN14,
PTPN18, PTPN21, PTPN4, PTPRG, PTPRK, PTPRM, PTPRR, PTTG1, PVR, PXDN, PXMP2, PYCR1, PYGL, QSER1, QSOX1, R3HDM2, RAB11FIP2, RAB11FIP4, RAB12, RAB31, RAB33B, RAD18, RAD21, RAD23A, RAD9B,
RAI14, RALGAPA2, RALGPS2, RANBP1, RAP2B, RAP2C, RAPGEF5, RASAL2, RASD1, RASSF3, RBBP8, RBFOX2, RBM12B, RBM15B, RBM24, RBM7, RBMS1, RBPMS, RCAN2, RCC2, RCN1, RDH10, RECK, REPS2, RFESD,
RFX3, RGMB, RHBDD1, RHOBTB3, RIN2, RIPOR2, RND3, RNF125, RNF145, RNF169, RNF187, RNF43, ROBO1, ROBO3, RORA, RPIA, RPL10A, RPL12, RPL13A, RPL15, RPL17-C18orf32, RPL23, RPL26, RPL30, RPL32,
RPL35, RPL4, RPL5, RPL7, RPN2, RPRML, RPS11, RPS15A, RPS17, RPS24, RPS25, RPS6KA2, RPS6KA3, RPS6KA5, RPS6KA6, RPS6KC1, RPS7, RSL24D1, RSPH10B, RSU1, RTCA, RTN4R, RTTN, RUMY1, RUMY2,
RUMY4, RYK, S100A9, SACK1F, SACS, SAMD12, SAMD13, SARS1, SASS6, SATB2, SBF2, SBK1, SCD, SCGB2A1, SCIN, SCLY, SCML2, SCNN1G, SCUBE2, SDC4, SDHB, SDK1, SEL1L, SEL1L3, SENP6,
SEPTIN3, SERPINA3, SESN3, SESTD1, SETBP1, SETD5, SF3B6, SGMS1, SGO2, SGSM1, SH3BGRL2, SH3BP4, SH3D19, SH3PXD2B, SHISA9, SHMT2, SHROOM3, SINHCAF, SIPA1L1, SIPA1L2, SIRPA, SIX1, SIX4, SLAIN1, SLAIN2,
SLC11A2, SLC16A1, SLC16A10, SLC16A14, SLC1A1, SLC1A5, SLC20A1, SLC22A11, SLC25A36, SLC25A40, SLC25A6, SLC2A13, SLC30A7, SLC35D4, SLC35F2, SLC35G1, SLC37A3, SLC38A1, SLC38A2, SLC39A10, SLC41A2, SLC43A1, SLC44A1, SLC45A3, SLC4A4,
SLC4A7, SLC6A11, SLC6A20, SLC6A6, SLC6A9, SLC71A1, SLC7A1, SLC7A11, SLC7A2, SLC7A5, SLC7A8, SLC9A7, SLCO5A1, SLITRK5, SLITRK6, SLTM, SLU7, SMARCA4, SMARCB1, SMARCD2, SMIM20, SMIM45, SNAP91, SNRNP40, SNRPA,
SNRPA1, SNRPF, SNRPG, SNW1, SNX10, SORBS1, SORL1, SOSTDC1, SOX4, SOX9, SP4, SP8, SPART, SPC24, SPDL1, SPIC, SPIN3, SPRY1, SPTLC3, SQLE, SREBF2, SRPK1, SRRD, SSR2, ST14,
ST3GAL1, ST6GAL1, ST6GALNAC4, ST8SIA4, STARD3NL, STC1, STC2, STEAP3, STK26, STK38L, STK39, STMN1, STOML2, STRN, STXBP4, STXBP6, SUCLG1, SUDS3, SUN1, SUN2, SVIL, SYBU, SYCP2, SYN3, SYNC,
SYTL5, TAF15, TAF4B, TAGLN2, TARBP1, TARS2, TBC1D1, TBC1D15, TBC1D16, TBC1D8B, TCF20, TCIM, TDG, TENT4A, TENT5B, TENT5C, TES, TEX29, TFDP2, TFF1, TFF3, TFPI, TGFBR2, TGFBR3, TGIF1,
TGM3, THBS1, THOC5, THRA, THRB, THSD7B, THYN1, TIFA, TIMMDC1, TJP1, TKT, TLE1, TLE4, TMED4, TMEM100, TMEM120B, TMEM123, TMEM135, TMEM161B, TMEM181, TMEM267, TMEM268, TMEM38B, TMEM39A, TMEM64,
TMEM65, TMEM68, TMEM69, TMPO, TMSB10, TMTC2, TMTC3, TMTC4, TMX1, TMX4, TNFRSF10B, TNFRSF19, TNFRSF21, TNFSF15, TNIK, TOB1, TOP2B, TOPBP1, TOX3, TP53, TP53BP2, TP53I11, TPD52, TPGS2, TPM4,
TPR, TRAK1, TRAK2, TRAP1, TRDMT1, TRDN, TRIB3, TRIM14, TRIM2, TRIM37, TRIM49D2, TRIM68, TRIO, TRIT1, TRMT11, TRMT112, TRPV6, TSC22D1, TSC22D3, TSHZ1, TSKU, TSPAN12, TSPAN13, TSPAN3, TSPAN5,
TTC22, TTC39B, TTC6, TTI1, TTK, TTLL1, TTLL12, TTPA, TUBA1B, TUBE1, TUBGCP3, TUFM, TUG1, TUSC3, TXN2, TXNDC12, TXNDC16, TXNIP, U2SURP, UACA, UAP1, UBA2, UBE2D1, UBE2E3, UBE2I,
UCHL5, UCK2, UGT2B10, UGT2B11, UGT2B15, UGT8, ULBP1, UQCRB, UQCRC2, USP15, USP48, UXT, VASH2, VDAC1, VIM, VLDLR, VOPP1, VPS36, VRK1, VSIG2, VTA1, VWA2, WASF2, WBP11, WBP2NL,
WDR12, WDR31, WDR41, WDR75, WIPI1, WNT10A, WNT5A, WRN, WWOX, XAGE1A, XBP1, XPNPEP1, XPNPEP3, XPOT, YARS1, YBX1, YBX3, YEATS2, YIPF5, YPEL1, YWHAH, YY1, ZBBX, ZBED3, ZBED4,
ZBTB18, ZBTB44, ZC2HC1A, ZC3H6, ZCCHC24, ZCCHC4, ZDHHC13, ZFAND1, ZFAND5, ZFP36L1, ZFP69B, ZIC2, ZIC5, ZNF25, ZNF280B, ZNF280C, ZNF300, ZNF385B, ZNF460, ZNF496, ZNF595, ZNF704, ZNF705A, ZNF71, ZNF711,
ZNF740, ZNF860, ZPLD1

Down-regulated or lower (848):
AAK1, ABAT, ABCA7, ABCD1, ABCF1, ABCF3, ABHD11, ABHD4, ABR, ACAA1, ACOX1, ACP2, ACP3, ACSS2, ACTRT3, ADAMTS1, ADARB1, ADCK5, ADI1, AFDN, AHNAK2, AIDA, AIFM2, AKR7A2, AKT2,
AKTIP, ALCAM, ALDH3B1, ALDH4A1, ALDH5A1, ALG1, ALOX15, ANKRD44, ANKRD52, ANKRD65, ANO7, AOC1, AP5B1, APBA1, APLP1, APLP2, APOD, AREG, ARFGAP2, ARHGAP10, ARHGAP6, ARHGDIA, ARHGEF18, ARMCX3, ARMCX4,
ARMCX5-GPRASP2, ARMH3, ARPC1B, ARPC4-TTLL3, ASB8, ATF5, ATG2A, ATG2B, ATG3, ATOH8, ATP1B3, ATP5IF1, ATP6AP1, ATP6V0A1, ATP6V0D1, ATP6V0E1, ATP6V0E2, ATP6V1D, ATPAF1, ATPSCKMT, B2M, BAD, BAG1, BAIAP2, BAX,
BBS4, BCAM, BCAS2, BCL2L2, BCOR, BDH1, BEX3, BICD1, BIRC3, BLOC1S6, BLVRA, BLVRB, BMP8A, BOK, BORCS7, BORCS8-MEF2B, BRF1, BRMS1L, BROX, BRPF3, BSCL2, BSDC1, BTBD6, BTG1, C11orf98,
C12orf57, C1GALT1C1, C1orf53, C1R, CA13, CA3, CACFD1, CACNA1G, CALD1, CALR, CAMK2N1, CAPN1, CAPNS1, CARNS1, CBFA2T2, CC2D1B, CCDC137, CCDC159, CCN3, CCND1, CCND3, CD200, CD274, CDC42BPB, CDC42EP4,
CDH24, CDK8, CDKN2C, CDPF1, CEND1, CENPX, CEP89, CFAP410, CFAP69, CFLAR, CHAMP1, CHD3, CHPF2, CLIC1, CLMN, CLSTN1, CLU, CNGB3, COA4, COBLL1, COG4, COL12A1, COL18A1, COL4A5, COL6A2,
COL8A2, COLEC11, COLEC12, COMMD4, COPS5, COPS6, CORO1B, COX8A, CPEB4, CPQ, CPT1A, CREB3L4, CROT, CSMD1, CSPP1, CSRP1, CSTB, CTSD, CTSH, CUX1, CXXC1, CYB561A3, CYB561D2, CYB5R1, CYP20A1,
CYP2C9, CYP46A1, CYP7A1, CYREN, DAPK3, DCAF6, DCAKD, DCXR, DDAH2, DDO, DDR1, DDRGK1, DDX19A, DDX5, DDX56, DECR1, DEGS1, DEGS2, DERL2, DGCR8, DGKQ, DHRS13, DHRS7, DICER1, DISP1,
DISP2, DLG5, DLX3, DMTN, DNAH8, DNAJA1, DNAJB1, DNAJB2, DNAJC5, DNAJC5G, DNAJC9, DNM2, DOLK, DSC3, DTX3, DUSP12, DUSP14, DUSP2, DYNLL1, DYNLRB1, ECH1, EEF1A2, EFCAB11, EFNA1, EFS,
EGR3, EHBP1L1, EIF2AK2, EIF2AK3, EIF4A3, ELOF1, ELOVL1, EMC10, EMC3, EME2, EMID1, ENO2, ENSA, ENTPD8, EPB41L4B, EPHX2, EPM2AIP1, EPN3, ERGIC3, ERMAP, ERV3-1, ESRP2, ETFB, EXOC7, FA2H,
FAAP100, FAAP20, FADS2, FAM111A, FAM111B, FAM120AOS, FAM120C, FAM13B, FASTK, FBXO9, FBXW5, FDX2, FERRY3, FGFRL1, FHIP2B, FIZ1, FLCN, FLII, FLNB, FLOT2, FN3K, FNBP1, FOSL2, FRMD8, FRMPD1,
FTSJ3, FUNDC2, FXYD3, GAGE12E, GALK1, GAMT, GDI1, GGT7, GMPPB, GNAS, GNB2, GNRH2, GOLGA6L9, GOLPH3, GORASP1, GPAA1, GPATCH3, GPATCH4, GPER1, GPHRB, GPLD1, GPN2, GPR137, GPR158, GPRASP2,
GPT, GRAMD2B, GREB1, GRIK1, GRIN2C, GRWD1, GTF2H2, GUK1, GYS1, H1-2, H2AC6, H2BC12, H2BC21, H2BC4, H2BC5, H4C15, HADHB, HCFC2, HDAC8, HECTD2, HELZ2, HEXIM1, HGSNAT, HM13, HNRNPH2,
HOOK2, HOXC13, HOXC4, HOXC6, HOXC9, HPS1, HRAS, HSD17B4, HSD3B7, HSPA1B, HSPA8, HSPH1, IBA57, ICA1L, ID1, ID2, ID3, IFI35, IFITM3, IFT22, IFT46, IGFBP3, IGSF8, IL17RC, IL1RN,
IL22RA1, IL36RN, IL4R, IMPDH2, INTS7, IPO13, IRAK2, IRF3, IRF7, ISG15, ITIH2, ITPK1, IZUMO4, JAK2, JRK, KANK2, KAT2B, KATNAL1, KCTD7, KDM2A, KEAP1, KIAA0513, KIFBP, KLHDC8B, KLHL21,
KLK4, KMT2C, KRT18, KRT19, KRT8, KRTAP11-1, LANCL2, LAPTM4A, LDHD, LIMK2, LIN7B, LLGL2, LMNA, LMNB2, LNX2, LPCAT3, LRMDA, LRRC41, LRRC56, LRRN1, LUZP2, MACIR, MACO1, MAGEA10, MAGEA6,
MAJIN, MAN2B1, MANEA, MAOA, MAP3K3, MAPK10, MAPK14, MAPRE2, MARCHF2, MARCHF3, MARVELD2, MAST4, MATN2, MAVS, MCCC2, MEA1, MED29, METAP2, MFSD12, MGP, MICALL2, MICU1, MIEN1, MIGA2, MKNK1,
MLLT1, MLXIPL, MMP12, MMP24OS, MON1A, MON2, MORN2, MOV10, MPC1, MPC2, MPDU1, MPIG6B, MPP2, MPZL1, MRFAP1, MRM2, MRPL41, MSH3, MT1X, MTERF4, MVK, MXD4, MYH14, MYL6, MYLK,
MYNN, MYO15B, MYRIP, NAA40, NAAA, NACC2, NAIP, NAPSA, NAV3, NCDN, NCOA5, NDRG3, NDUFAF4, NDUFS8, NECTIN4, NEDD4L, NEK1, NEXMIF, NFAT5, NFRKB, NIBAN2, NIPAL3, NKPD1, NLRP12, NLRX1,
NMNAT2, NNMT, NOL6, NOTCH3, NOXA1, NPPC, NPTXR, NRP1, NSF, NUDC, NUDT16L1, NUP93, NVL, NXN, NYNRIN, OCLN, ODAD3, OGFR, OPRK1, ORMDL2, OSMR, OTUB1, PACSIN1, PAF1, PANK2,
PARP10, PARP9, PARVA, PAXX, PCDH11X, PCDH11Y, PCDHB13, PCDHGB5, PCNX4, PCYT1A, PCYT2, PDLIM2, PEA15, PFKL, PHF23, PHKB, PHLDA3, PHOSPHO2, PHPT1, PHYH, PI4KB, PIEZO1, PIGG, PIK3IP1, PINK1,
PIP4K2C, PITPNM1, PKN2, PLA2G2A, PLA2G4F, PLCD3, PLD6, PLEKHB1, PLEKHD1, PLEKHM1, PLGRKT, PLPP5, PLPPR2, PLPPR5, PLXNA3, PMS2, POLR2E, POLR2L, POMT1, PPP1CA, PPP1R13B, PPP1R3E, PPP1R7, PPP2R1A, PPP2R5B,
PPP4R3A, PPP5C, PQBP1, PRDX2, PRIMA1, PRKCA, PRMT2, PROC, PRPF19, PSD4, PSEN2, PSMB10, PSMC2, PSMC5, PSMD9, PSME1, PTGES2, PTPRU, PURA, PXDN, PYCR3, PYM1, R3HCC1, RAB1B, RAB5B,
RABEP2, RABGGTA, RALB, RAMP1, RAPSN, RARG, RASEF, RBM23, RBM5, RBM8A, RCAN3, RCBTB2, RCL1, RDH11, REEP5, RELA, RER1, RETSAT, RHBDD2, RHOBTB2, RHOC, RHOD, RHOXF1, RIC8A, RIMS1,
RING1, RIOK3, RNASEH2C, RNF115, RNF151, RNF6, RPAP2, RPS27L, RRM2, RSRP1, RTL5, RTN1, RUNDC3A, RUSC1, RXRA, S1PR3, SACK1G, SAMD11, SAMD15, SAR1B, SAT2, SBDS, SCAF1, SCAMP4, SCNN1A,
SCRT1, SDC1, SEC24C, SECTM1, SELENBP1, SELENOS, SELENOW, SEMA4A, SEMA5A, SEMA6A, SEPHS2, SERINC1, SERINC3, SERINC5, SEZ6L2, SF1, SFXN5, SGSH, SH3BGRL3, SH3RF1, SH3TC1, SHC2, SHE, SHMT1, SHTN1,
SIRT7, SKAP2, SKIL, SLC12A7, SLC15A2, SLC17A9, SLC22A3, SLC25A4, SLC25A44, SLC26A11, SLC2A6, SLC30A4, SLC35E1, SLC38A1, SLC38A12, SLC38A9, SLC43A2, SLC44A2, SLC4A2, SLC4A3, SLC51B, SLC5A6, SLC66A1, SLC6A19, SLC7A8,
SLC9A1, SMG5, SMG6, SMPD1, SNRK, SNX1, SP8, SPATA20, SPATA33, SPDYE11, SPDYE8, SPECC1, SPECC1L, SPON2, SPOUT1, SPTAN1, SQSTM1, SREK1, SRMS, SRSF6, SSH3, STAT3, STEAP1, STEAP2, STIM1,
STK38, STMN3, STS, STYXL1, SUFU, SUPT5H, SUPT6H, SURF2, SUSD2, SUSD4, SVIP, SYCE3, SYNE3, SYNGR1, SYNGR3, SYT4, TADA3, TAOK2, TARS3, TATDN2, TBC1D10B, TBC1D10C, TBC1D4, TBC1D9B, TBCD,
TBXA2R, TCEA3, TCEAL4, TCF19, TCTA, TEKTIP1, TESK2, TFG, TGFA, TGFBI, TIMCC, TINF2, TLCD2, TLCD5, TLL1, TLR3, TM7SF2, TMEM120A, TMEM127, TMEM138, TMEM140, TMEM176B, TMEM179B, TMEM184A, TMEM191C,
TMEM205, TMEM214, TMEM25, TMEM255B, TMEM59L, TMEM79, TNFSF13, TNK1, TOLLIP, TOM1L2, TONSL, TOR1AIP1, TP53INP2, TPD52L1, TPM1, TPMT, TRAF4, TRAPPC2L, TRIB1, TRIM25, TRIM26, TRIM28, TRIM49B, TRMT61A, TRNT1,
TRPC4AP, TSC2, TSPAN17, TSPYL4, TSSC4, TSSK2, TSTD1, TTPAL, TUBA1A, UAP1L1, UBB, UBTF, UFC1, UGT2B17, UNC13B, UQCC5, USF1, USP11, USP43, USP54, USP9Y, UVSSA, VAMP8, VPS53, VPS54,
VSIG10L, WDR13, WDR26, WDR37, WDR5, WDR6, WDR81, WDR83, WDR91, XPC, ZBTB16, ZBTB42, ZBTB48, ZDHHC14, ZFHX3, ZFTRAF1, ZFYVE21, ZG16B, ZIK1, ZMYM6, ZNF10, ZNF117, ZNF180, ZNF320, ZNF326,
ZNF347, ZNF415, ZNF416, ZNF429, ZNF431, ZNF440, ZNF491, ZNF512B, ZNF544, ZNF547, ZNF606, ZNF620, ZNF681, ZNF728, ZNF730, ZNF75A, ZNF772, ZNF780B, ZNF85, ZNF93, ZSCAN18, ZSCAN30, ZSWIM1
